# ST-4029655

Organism: Homo sapiens
Source: Enrichr library LINCS L1000 Chem Pert Consensus Sigs
Set type: genes differentially expressed after treatment with a drug or compound
Resource: https://maayanlab.cloud/sigcom-lincs/#/Download

Up-regulated or higher (245):
ABCC3, ACOX2, ACTA2, ADGRF5, ADH1B, AEBP1, AGPAT5, AKAP1, AKT3, ALDH1A3, ALOX5, ANKRD46, AOC3, APOD, APOLD1, ARHGDIB, ARHGEF40, ARL6IP5, ASPH, ASPN, AZIN1, B4GALT6, BARD1, BHLHE41, BPHL,
C7, CAB39L, CAMK2N1, CANT1, CAPN2, CAST, CCDC47, CCL19, CCND1, CCNE2, CCNH, CD34, CD44, CD52, CD9, CD99, CDC42EP3, CEACAM1, CEACAM5, CEACAM6, CES1, CHMP4A, CHN2, CNN1, COCH,
COL10A1, COL15A1, COL6A3, COMP, COPS7A, CR2, CRIP1, CSE1L, CSGALNACT1, CTSZ, CYP1B1, DAAM1, DCXR, DEGS1, DEPTOR, DPEP1, DPY19L4, DUSP4, EBAG9, ECM1, EHF, EIF3E, ELK3, ELOVL5, EMP1,
EMP2, EMP3, EPHX1, EPS8, ERG, ERGIC2, ESD, FBL, FXR1, G0S2, GAS1, GLUL, GPNMB, GPRC5A, GPX1, GREM1, GUCY1A1, HLA-DPA1, HLA-DPB1, HLA-DRB1, HSD11B1, IARS2, IFI16, IGFBP2, IGFBP5,
IL27RA, IMPDH2, IPO13, IRS1, ITGA5, ITM2A, ITM2C, ITPKB, KCNN2, KCNN4, KDM5D, KIF14, KLK2, LAMP5, LDHB, LEF1, LGALS1, LGALS3, LMOD1, LPXN, M6PR, MALL, MAP3K5, MCOLN1, MEIS2,
MGP, MMP12, MMP9, MOXD1, MSH6, MTERF3, MYB, MYCN, MYH11, NDRG2, NDUFAF3, NKX3-1, NME3, NOL11, NOP56, NPR2, NPTX2, NPY, NR2F1, NR2F2, NRN1, NT5E, NUCKS1, NUDT11, NUFIP1,
OXR1, P2RX5, PAN2, PARM1, PARP2, PCDH9, PDE8B, PDE9A, PDLIM3, PEG3, PEX11A, PID1, PIK3C2B, PIK3CA, PITPNC1, PLA1A, PLAT, PLCL1, PLN, PLPBP, PMEPA1, PMP22, POLR1C, POSTN, PPP1R3C,
PRKCB, PRKCQ, PRKD3, PRR5L, PTDSS1, PTRH2, RAB31, RAMP1, REG3A, RNF43, RNPS1, ROBO1, RPL36AL, RPS4Y1, RRAGD, RRP8, RUBCNL, RXYLT1, S100A7, S100A8, S100A9, SCML1, SEC62, SERINC5, SERPINA5,
SERPINE2, SERPINF1, SFRP1, SLC25A32, SLC47A1, SLC5A6, SLC6A15, SMAD1, SOBP, SPARC, SPARCL1, SPRED2, SPRR3, SPRY4, SSPN, STAG3, SYNM, TASOR, TBC1D16, TBC1D31, TBL1XR1, TBXA2R, TERF2, TEX2, TGFB1I1,
THBS2, TIMP3, TMC5, TMEM123, TMEM223, TMEM87A, TNC, TPSAB1, TPSB2, TRIB2, TRIM2, TSPYL5, TTC9, UQCRB, USP7, ZBTB16, ZBTB18, ZDHHC11, ZNF185, ZW10

Down-regulated or lower (246):
TSPO, AKR1B10, ZNF544, GNLY, ADD1, TENM1, TBCB, AAMDC, DAPK1, RAB11FIP1, OLFML3, ZNF468, MAPK6, TENT5A, CTSG, PYCARD, TNFSF10, MTCL1, LRRC17, JCHAIN, ACKR3, HSPA1A, TXNDC9, SLPI, HBP1,
TM4SF1, ARG1, PROCR, SLC2A5, BAG3, SCG5, RRBP1, SIK1, GAB2, CREG1, IMPA2, HBB, STAB1, PDZK1, ACTC1, COL4A5, DDIT4, DEFA4, NKG7, CTSL, FOSL2, HYOU1, RHOB, EFNA1, GBP1,
CXCL6, RTN1, CXCL8, SIK3, C2CD5, CALB1, UBE3B, PSIP1, AGRN, CPD, MNDA, SLC7A1, MB, CPA3, FLNA, PIGG, ABCA2, MAGT1, CXCL13, FTH1, PSMG2, SPINK1, HAL, GRIA2, PDIA5,
HERPUD1, SULT1C2, SERPINA1, MS4A3, CASP10, CNPY3, KLF6, ZNF586, NELL2, NNMT, FBXO2, VAPA, LPCAT1, APOA1, KRT17, RNASE3, MBOAT7, C1QB, TGFBR2, LSS, MFAP2, SLC75A1, PGGHG, PGRMC2, NTS,
RBBP8, MINPP1, ANXA4, PAWR, MAN1C1, FEZ1, SIRT3, TM4SF20, SPINT2, INHBE, NR4A2, HMG20B, DHCR7, S100P, CCDC86, RNASE2, ORM1, TTN, SLC25A24, ZNF43, SRGN, CHI3L1, SELENBP1, DSC1, RBP4,
ENTPD1, BAD, DBN1, CLNS1A, PDGFD, SERPINH1, BPGM, APBB2, VNN1, EIF5A, DHRS2, HSPA6, C4BPB, TXNL1, CXCL10, SLC27A3, HAMP, LAPTM4B, SULT1A1, CHMP1B, FGB, MEOX2, STIP1, BMP2, MT1F,
SELENOP, FKBP11, PFDN4, NAMPT, MUC5AC, DOK5, ASNS, NLRP2, P3H2, IL32, SPR, NOTCH1, SEL1L3, GPM6B, PSMD9, TNNT1, BLVRB, HSD17B2, ANXA3, TYMS, GULP1, BSG, EPHA3, KRT16, IFI30,
ADGRG6, PTPN2, P2RX4, C1QA, FGA, CXADR, ELANE, CXCL11, PPP2R3A, MXD4, AGT, DSTN, DST, PTX3, NAT1, GZMA, CLC, AKR1C1, PRG2, ADAMTS5, PLK2, SST, NR1D2, PTER, AKR1C2,
CA12, VAMP8, NPIPB3, RTL8C, AZU1, NDUFV2, CAVIN2, RTN2, TFF3, MCL1, CCNB1, FCGBP, ADCY9, PRTN3, MXI1, BASP1, PBXIP1, VEGFA, CXCL5, F2RL1, KLK5, DNAJB1, MUC13, AKR1C3, IL2RB,
PLEKHB1, HERC1, CDKN1A, HSPA5, PPP4R1, DDIT3, LASP1, FGG, FTO, IKZF1, CRYAB, CHIC2, CHRNA1, ID1, TCN1, RAB9A, HMOX1, ASL, SLAMF7, DEFB1, SCNN1A
